Organism: Homo sapiens
Source: Enrichr library LINCS L1000 Chem Pert
Set type: genes differentially expressed after treatment with a drug or compound
Resource: https://clue.io/

Up-regulated or higher (49):
- ALDOA (aldolase, fructose-bisphosphate A)
- STC1 (stanniocalcin 1)
- CD55 (CD55 molecule (Cromer blood group))
- CD24 (CD24 molecule)
- SERPINA5 (serpin family A member 5)
- CGRRF1 (cell growth regulator with ring finger domain 1)
- AKR1B10 (aldo-keto reductase family 1 member B10)
- GOT1 (glutamic-oxaloacetic transaminase 1)
- WDTC1 (WD and tetratricopeptide repeats 1)
- CNN3 (calponin 3)
- HSPA2 (heat shock protein family A (Hsp70) member 2)
- SH3BP4 (SH3 domain binding protein 4)
- MXRA7 (matrix remodeling associated 7)
- WT1 (WT1 transcription factor)
- TFPI2 (tissue factor pathway inhibitor 2)
- MVP (major vault protein)
- DHRS2 (dehydrogenase/reductase 2)
- SERPINF1 (serpin family F member 1)
- KRAS (KRas proto-oncogene, GTPase)
- PLS1 (plastin 1)
- AKR1C2 (aldo-keto reductase family 1 member C2)
- SLC19A2 (solute carrier family 19 member 2)
- CSTA (cystatin A)
- ETV5 (ETS variant transcription factor 5)
- S100A11 (S100 calcium binding protein A11)
- TMPRSS4 (transmembrane serine protease 4)
- PLA2G2A (phospholipase A2 group IIA)
- CLDN10 (claudin 10)
- S100A4 (S100 calcium binding protein A4)
- CRABP2 (cellular retinoic acid binding protein 2)
- SST (somatostatin)
- TRIB2 (tribbles pseudokinase 2)
- NR2F2 (nuclear receptor subfamily 2 group F member 2)
- LRRFIP1 (LRR binding FLII interacting protein 1)
- CXCL8 (C-X-C motif chemokine ligand 8)
- SPP1 (secreted phosphoprotein 1)
- BZW2 (basic leucine zipper and W2 domains 2)
- TFF1 (trefoil factor 1)
- IGF1R (insulin like growth factor 1 receptor)
- RGS2 (regulator of G protein signaling 2)
- DUSP10 (dual specificity phosphatase 10)
- AKR1C1 (aldo-keto reductase family 1 member C1)
- GALNT6 (polypeptide N-acetylgalactosaminyltransferase 6)
- CAV2 (caveolin 2)
- PLK2 (polo like kinase 2)
- GATA6 (GATA binding protein 6)
- IGFBP2 (insulin like growth factor binding protein 2)
- TSPAN8 (tetraspanin 8)
- VAT1 (vesicle amine transport 1)

Down-regulated or lower (39):
ABAT, ADI1, AK4, CRELD2, DDX21, DLK1, DNAJA3, EPHA3, FTH1, GABRP, GUCY1A1, HBD, HLA-DPA1, HLA-DRA, IGKC, IGL, IL17RB, ITGAE, KRT14, KRT5, KRT7, LTBP3, LTF, MT1F, MT1X,
NID1, PDIA6, PENK, PROM1, PSIP1, PUF60, PXDN, RRP12, SERPINA1, SLC16A1, SLC5A6, SOX9, SQOR, ZMYM2

Gene list: LJP008 A375 24H-rocilinostat-3.33
